# Mapk14 KO mouse GSE7342 sample 562

Organism: Mus musculus
Source: Enrichr library Gene Perturbations from GEO
Set type: genes differentially expressed after knockdown, knockout, mutation or overexpression of the named gene
Resource: http://www.ncbi.nlm.nih.gov/geo/

Up-regulated or higher (316):
0710001D07Rik, 1300002E11Rik, 1700006J14Rik, 1700007F19Rik, 1700086P04Rik, 1700097N02Rik, 1810014B01Rik, 2210016H18Rik, 2310058N22Rik, 2610005L07Rik, 2610020P09Rik, 2610021A01Rik, 2610524H06Rik, 2810021J22Rik, 2810043O03Rik, 2900097C17RIK, 3110009F21Rik, 3110035G12Rik, 3222401L13Rik, 4930579G24Rik, 4931403M11Rik, 4933431E20Rik, 5033430I15Rik, 5430400D12Rik, 5530402H23Rik,
5730453C05Rik, 5830426K05Rik, 6820431F20Rik, 8030497I03Rik, 9530036O11Rik, 9630001P10Rik, 9930012K11Rik, A930035E12RIK, AA407881, Abitram, Ackr3, Acyp2, Adamdec1, Adm, Afg2b, Agmo, AI315376, AI662501, AI844685, Alg6, Angpt2, Ankrd6, Apol11b, Arsk, Asb1,
Asb17, Asgr1, Bnc1, Atp1b2, Atp8b1, AU014972, AW125324, AY512938, B830008J18RIK, B830012L14Rik, B930053N05Rik, BB212172, Bbs9, BC048546, C030026M15Rik, C1qtnf12, C1qtnf4, C76554, C80165, Caap1, Cacna1g, Capn3, Ccdc122, Ccnd2, Cep250,
Cep290, Cep70, Cfap119, Cfap300, Cfap410, Cish, Clca1, Clcn2, Clybl, Cmpk2, Cnr2, Cntnap2, Cpt1a, Cxcl10, D13Ertd37e, D13Ertd666e, D430030G11Rik, D630039A03Rik, Ddx3y, Ddx4, Dennd2b, Dffb, Dkk3, Dmrt2, Dusp8,
Dvl2, E230008J23Rik, Ehhadh, Eif2ak2, Eif2s3y, Enkd1, Epm2aip1, Eps8, Esm1, Evc, Faim, Fam110c, Fam174b, Fbxw5, Fhl1, Fhod3, Fnip1, Fos, Frem2, Fubp3, Gab3, Gadd45a, Gadd45g, Galk2, Gbp7,
Gbx2, Gdpd1, Gipc3, Gm10036, Gm14288, Gm14419, Gm16316, Gm19816, Gm20161, Gm2087, Gm2897, Gm3373, Gm9900, Gnptab, Gpr150, Gpr155, Grap2, Gstm6, Gucy1a1, Gulo, Gusb, H2-Q2, H2-Q6, H2-T24, H2bc6,
Hdac11, Hesx1, Hibch, Hivep1, Hmcn1, Hspa1a, Hspa1b, Ier2, Ier3, Ifi202b, Ifi35, Ifit1, Ift70b, Igfbp3, Igtp, Inpp5f, Irf9, Irgm1, Irgm2, Isg15, Isyna1, Itgb7, Jun, Jund, Kbtbd3,
Kcnab2, Kcnj8, Kdm5d, Keg1, Sco1, Klf6, Klhl17, L1td1, LOC100505067, LOC552876, Lpin1, Lrrc36, Lrrc39, Ly96, Lyrm9, Magea4, Map2k6, Mastl, Matcap2, Mblac2, Mmel1, Mme, Mpst, Mrm2, Msmb,
Mxi1, Nanos1, Napepld, Nbea, Ndor1, Ndrg4, Nme3, Npr3, Nudt12, Ocstamp, Otud1, Pdcd2l, Pfkfb4, Phlda1, Pik3c3, Pim1, Pimreg, Pkhd1l1, Plaat3, Pnliprp1, Pnliprp2, Pnpla6, Podxl, Pofut4, Ppfia2,
Ppp1r3g, Prelid2, Prmt9, Prnp, Ptk7, Pttg1, Pwwp3a, Pwwp3b, Pycard, Qpct, Rab30, Rad52, Rarb, Rbm44, Redrum, Reps2, Rlig1, Rsl1, Rsph10b, S100g, Samd12, Sapcd1, Sesn1, Sh3glb2, Sh3kbp1,
She, Slc16a7, Slc18a2, Slc19a2, Slc23a1, Slc25a16, Slc66a3, Smim48, Snapc5, Snhg14, Spa17, Spry2, Ssbp2, St7, Stat1, Sult2a8, Susd1, Tac2, Tars3, Tbc1d19, Tcfl5, Tg, Tgtp1, Thg1l, Tifa,
Timp3, Tm6sf1, Tmed6, Tmem126b, Tmt1a3, Tnfrsf13c, Tnfrsf14, Trgv3, Trim12c, Trim21, Tspan13, Tspyl3, Ubash3a, Unc119, Usp11, Uty, Vgll4, Vil1, Vnn1, Vps13c, Vsig10, Wdr5b, Xkr5, Xkr6, Xpr1,
Zbtb21, Zfand4, Zfp1006, Zfp354b, Zfp386, Zfp429, Zfp438, Zfp51, Zfp53, Zfp58, Zfp729a, Zfp930, Zfp931, Zfp946, Zfp983, Znrd2

Down-regulated or lower (284):
1600012P17Rik, 1700023H06Rik, 1700031F05Rik, 1700047M11Rik, 1700109H08Rik, 1810058N15Rik, 2010109K09Rik, 2210409D07Rik, 4833412E19Rik, 4833423F13Rik, 4930404K06Rik, 4930449E01Rik, 4930591A17Rik, 4931429L15Rik, 4933405L10Rik, 4933437G19Rik, 5430434G16Rik, 5530601H04Rik, 9430037G07Rik, A2m, A630023A22Rik, AB124611, Abcb11, Adgre4, Adra2b,
AF251705, Agxt, AI853502, Akap14, Akr1c14, Akr1d1, Amy2a4, Aox3, Apcs, Apol7a, Aqp8, Arl4a, Artn, Asb2, Atosb, Atp2b4, AU015263, AU022255, Azgp1, Bco2, Becn2, Bpifb3, C1qc, C230057M02Rik, C4b,
C77973, C79743, C9, Ca1, Camp, Ccdc202, Ccdc92b, Ccr2, Cd14, Cd163, Cd300lb, Cd5l, Cd86, Cdc25b, Cecr2, Ces1e, Ces2g, Cfap126, Cfap45, Chac1, Chga, Chi3l1, Chil3, Chrne, Clec11a,
Clec4e, Clec4f, Clec4n, Clk3, Clrn3, Coxfa4l2, Cpeb3, Ctse, Cxcr3, Cyp2a12, Cyp2c70, Cyp2d26, Cyp3a11, D130062J10Rik, D17Ertd165e, D5Ertd255e, D630036G22Rik, D630038D15Rik, D6Ertd234e, Defa4, Defb2, Depdc1b, Diaph3, Dnajb2, E2f2,
Ear1, Ear12, Eif2s3x, Emb, Entpd1, Erdr1x, F13a1, F630007L15Rik, F9, Fam222a, Fam47e, Fap, Fbp1, Fdxr, Fgl1, Fnip2, Folr2, Fpr1, G0s2, Gls2, Gm1070, Gm10857, Gm15527, Gm16867, GM19491,
Gm2223, Gm4274, Gm4415, Gm9779, Gm9895, Grhl1, Grik5, Gripap1, Gvin1, H2al1e, H2bc21, H3c2, Hamp, Hao1, Hbb-bh1, Hbb-y, Heca, Hjv, Hmox1, Hp, Hpd, Hsd17b13, Hsd3b2, Hsd3b3, Hsd3b6,
Hsfy2, Icos, Ifi27l2a, Ifitm6, Ift140, Il18, Kdm5c, Kdm6a, Krt19, Krt6b, Lcn2, Leap2, Lgals3, Lgmn, Lilrb4a, LOC100038947, LOC100502835, LOC100504707, LOC552902, Ltf, Ly6c1, Ly6f, Ly86, Lyz2, Mapk14,
Marchf3, Marco, Mat1a, Mcub, Med13l, Mief2, Mir1931, Mir22hg, Mitf, Mkrn1, Mob2, Mpeg1, Mrm1, Mroh4, Mst1r, Mt1, Myl2, Myl7, Ncmap, Ngp, Nlrp6, Nmbr, Ear2, Nudt11, Nyx,
Olfm4, Olr1, Ovol2, Padi2, Pbdc1, Pbld1, Pde6g, Pde9a, Pdzk1ip1, Plbd1, Plppr3, Pnpo, Pou2af1, Prr15l, Cap1, Rab44, Ranbp10, Rarres2, Rasl10b, Rbm45, Rdh7, Rnasel, Rnf11, Rnf19a, Rprm,
Rrad, Rragd, Runx1t1, S100a6, S100a9, Saa3, Cd36, Sh3tc2, Sh3yl1, Shb, Sirt1, Slc10a1, Slc15a3, Slc1a5, Slc25a37, Slc2a1, Slc2a4, Slc6a15, Slc6a20a, Spmip10, Stac2, Stbd1, Stfa3, Sult1a1, Sult1e1,
Sult2a2, Syt14, Tacr1, Tcp11l2, Tfdp2, Tff3, Thnsl2, Tinagl1, Tjp3, Tkfc, Tktl2, Tlr1, Tlr2, Tm6sf2, Tmem184a, Tmem87a, Tnnc1, Top1, Trav12n-2, Trmo, Ube2o, Uox, Usp32, Vax1, Vnn3,
Vopp1, Vpreb1a, Vsig4, Wfdc17, Xist, Xlr3b, Yod1, Zfp667, Zfp994

Study: GSE7342
